# GBX2

Organism: Homo sapiens
Source: Harmonizome dataset CM4AI KOLF21J CRISPRi Gene Perturbation Atlas
Set type: gene perturbation
Association: gene-gene perturbation associations by differential expression of gene A following perturbation of gene B
Measurement: gene expression by RNA-seq

gastrulation brain homeobox 2.  (NCBI Entrez Gene Database, 2637)

Increased expression (218):
KLK13, PTGS1, FLNC, B3GNT9, ASPG, FOXN4, CASP4, H1-6, TMEM176A, FAM167B, IFIT1B, ENTPD3, GJD3, KCNMB1, OTOF, CCL25, LRRC43, BRDT, SPAG6, GUCY1A1, ICAM5, SRPK3, C9orf152, ADRB1, MS4A15,
C11orf86, BSX, TAL2, RGL4, FHL5, MEIKIN, SOWAHB, MYL4, GBP4, GBP5, YIPF7, OR4D9, ASGR2, ROPN1L, LGALS2, JCHAIN, TAS2R13, HLA-DRB5, HTRA4, TREML2, MISP, WNT8B, CEACAM6, PRR29, TNFSF10,
GZMK, PRB2, PCDHA5, GTSF1, ACKR5, LTB, SCARA5, LAPTM5, ENPP6, PCDHB10, CCR6, NHLRC1, SLC9A4, IL5, LRIT3, TMEM235, PIWIL3, OR51B2, C3orf80, STKLD1, LURAP1L, ALB, UMOD, C8orf48, CXorf65,
DUSP10, DSG3, PAX5, GC, DMRTC1B, CCNB3, DOK7, CNTN6, FGD2, CHRNG, RNF183, SLC46A2, ANKRD22, OR51A7, CILP, XCL2, LVRN, OR52N2, LAIR1, SERINC4, KCNF1, TRIM50, MAP3K4-AS1, LBX2, BCO1,
ISL1, CALHM1, KLF4, OXGR1, ZNF541, CEBPA, MEIOSIN, CYP2C18, GLOD5, CYP1A1, MAP3K19, IL1A, LRRK2, EFCAB12, KIF1C-AS1, LINC02268, SERPINB3, PCDHAC2, LAMB3, ZC3H11C, ETV3L, LGALS12, UBXN10, ITGAD, CD200R1,
CFI, SCNN1D, IRF2-DT, OTOP2, ZIM2, DND1, NIM1K, GAGE10, ALOX15B, GCM1, PARP15, CEACAM21, C10orf90, TMPRSS15, KCTD4, ACSM2A, OXER1, MYOZ2, POPDC2, NRGN, FGF7, HAO2, SGCA, ALDH8A1, EPHB3,
LST1, DNAJC22, CPHXL2, NSG2, FBXO39, TIGIT, RSAD2, CMTM2, CYBB, HSF5, KCNK3, HSPB2, TCF21, C1orf87, TTPA, OVCH2, SLA2, PROC, ITGA10, F13A1, SPATA13, PIGQ, S1PR3, CHRNA10, RAB12,
SH3RF2, PLSCR2, PHF8, FNTB, DPYSL4, SGK2, RBM20, CDYL, YKT6, XKRX, NUDT10, FNDC8, ARHGDIB, DDX23, DRG2, KRT10, ZNF75D, ROBO1, CDKN2A, LGALS8, PCDH1, IKZF5, SULT4A1, NUDT8, GYS1,
MFAP4, DNAH11, NSF, RPL27, RASL10B, TRMT112, SGPL1, ERN1, UBAP2, DAPK2, ABCD3, PCDHGB6, ELL3, SP4, TRHDE, CDC34, RALGPS1, TMEM254

Decreased expression (98):
CFAP52, NHLH1, PYY, CDC42EP5, ZBTB33, C16orf89, SFTPD, KRT8, FAM86B2, IGFBP3, VTCN1, CBFA2T3, USP50, RNF227, ZNF296, ST8SIA4, ALDH1A1, MMRN2, RNF112, ADAMTS15, AQP4, TEDC1, NIBAN3, PCDHAC1, RAG1,
SPRR2F, PXDC1, ZNF221, AKR7L, LDHAL6A, AKR1D1, TLE6, CNTNAP1, SLC22A14, RPRD2, H4C6, PAQR9, ST8SIA3, BICDL2, BCS1L, RAD9A, MVD, STYX, NCF2, CALB1, PDGFC, SLC5A6, KRT19, WDR7, ZNF774,
TAFA4, CWF19L2, PINLYP, OTOGL, FZR1, CLIP2, TMEM127, SMCHD1, PRAG1, ATP2A1, ZNF671, SYT3, VPS35, SUSD2, LEAP2, MRPS12, TRMO, ASIC1, TSLP, IL11RA, MBLAC1, LMNB2, RAP2C, SET, CDYL2,
RASSF7, ATF1, CEPT1, ZNF114, RINT1, MYL6, PLEKHG5, BIRC5, ZC3H10, WDR6, MRFAP1L1, ADCYAP1R1, MTMR1, BPNT2, NONO, RAB5C, EXOSC10, SFMBT2, JPT2, NADK2, ARHGAP26, TEX2, KIF24
